# BRD-K44858727

Organism: Homo sapiens
Source: Harmonizome dataset LINCS L1000 CMAP Chemical Perturbation Consensus Signatures
Set type: small molecule perturbation
Association: gene-small molecule associations by differential expression of gene following small molecule perturbation
Measurement: gene expression by L1000 assay

Increased expression (195):
PGAP6, SBNO2, SERPINE1, IFNGR2, DMC1, SMYD5, IER3, PDGFA, TSPAN3, FEZF2, PTGER1, ARHGEF11, CCL1, CATSPERZ, EDC3, WDR43, DNAJB5, ARAP3, SEH1L, FSTL3, OSBPL7, TAGLN2, HKDC1, FOXRED2, EPS8L2,
PCIF1, ALPP, MAP2, TBXAS1, STRN4, CACNB1, NCS1, MYBBP1A, FASN, PGGHG, PEA15, DKK4, SH3GLB2, SLC25A32, BCKDK, CETN3, TCP11L1, ST8SIA2, ENTPD6, S100A2, ANGPTL8, NBEAL2, BFSP1, PTK6, TBR1,
MICALL1, MALL, PFAS, NEUROG2, ARTN, IGF1R, GPAA1, PODNL1, SH3TC1, NEAT1, LDLR, FGF8, OR10C1, DHX34, SNCB, CAMK4, SCN8A, PLK3, POMT2, KRT81, F12, SPMAP2, PDXK, IDUA, MPDU1,
DAGLA, DDX51, LILRP2, LILRA1, RIPOR1, TRMT1, TRIP10, PACS1, LTB4R, ZBTB7B, SH2D3A, CDH18, PLEC, SLC25A42, TAF1C, SGSM2, PMS2P4, SOX14, BCAT1, RSPH6A, RARA, CRYBA4, GSTM2, POU3F3, PLEKHA6,
EHMT1, GAS2, PDLIM7, TMEFF1, ZBTB32, EFNA2, SORBS3, TNIP1, COA7, LRFN3, C4BPB, MVP, PLEKHH3, DPYSL2, DBNDD1, GRID2, CLDN18, DOCK6, SPTBN2, MCL1, CBX2, R3HDM4, KCNN4, AGPAT2, ZNF324B,
FOXD1, ZNF219, APOBEC3A, PYY2, SGCE, BYSL, SLC35C1, CDC42EP1, TGM1, TGM3, HTR1A, INHBB, PPP1R13L, PIDD1, SULT1C2, ZYX, GPRC5A, PCDH8, CHRM3, LHX2, TNFRSF4, CAPN15, ARRB1, UFM1, CENPB,
IL4, ATF6B, TSR1, RAB11B, DLGAP4, MAL, SOCS7, IL9, IL36A, FHL2, PTPN14, SLCO4A1, DDA1, EXT1, SIGMAR1, SPPL2B, DTX2, EEF1D, PRDM8, EMX1, PVR, ARFRP1, LGALSL, CRCT1, SLC4A2,
RAB40C, FOXD2, JADE2, ZNF79, VPS37B, SLURP1, TMEM268, LRRC3, CDK4, GSTM1, ADAM15, GSDME, TMEM259, INKA2, CAD, PTPRZ1, CACNG4, TFF2, MYH13, RHOD

Decreased expression (166):
TERF2IP, GRAMD1C, HEXIM1, SLAMF8, CRKL, KIF4A, ERCC6L, NDUFA1, RHCE, GZMK, NFS1, VCPIP1, USP47, FAXDC2, PSMD3, SNIP1, TENT5C, ZFP36L2, CDCA8, RANBP10, SMG8, DDHD2, ATG4A, CASP9, MRPL40,
POLR2C, DRC9, SAFB2, CCR2, CCDC81, GALNS, G6PC2, CEP104, TRIM52, GNA11, CXCL10, RSAD2, CNOT1, NEMP1, CCL5, CXCL9, CST7, EFHC2, ATP5MF, TLR1, CENPC, PSMC2, FASLG, TARP, BPGM,
MFAP1, DEPDC1, TTK, ANKMY2, TBK1, CYLC1, ZC3HAV1, BTN2A2, PTTG1, CSNK2A2, BBS9, KLHDC10, KIF20B, AOC4P, RIC8B, FGD6, PIK3R4, DNAI4, CDC27, CDK13, FAM8A1, HMGN3, COX8A, TMCC2, KIF20A,
TOP2A, DCAF13, ANAPC5, UFD1, COL15A1, CCL8, ZKSCAN5, NALF2, AIFM1, SLC61A1, NDUFS3, ZFC3H1, RHAG, PIK3R3, MRNIP, AURKA, TMEM51, CHUK, MYCL, YOD1, ARHGEF7, TFIP11, IP6K2, GGNBP2, PSMD12,
OVGP1, A2M, TLR3, DIP2C, TRANK1, MAN2A2, MAGED1, TBX3, MAPK1, M6PR, SAXO6, ZCCHC8, OR7E24, PRDM10, ATP5F1B, IAPP, SELP, CTSK, DNAI1, TTI2, NDN, RBL2, HMMR, SACM1L, IL10RA,
DBR1, DBF4, OR1F1, STIL, FBXO3, BUD31, CYSLTR2, GTF2B, CRTAC1, PRDM4, GINS3, CDH1, ALG6, ERLIN2, LPAR6, GPR6, TAP1, ARHGAP19, USP18, RHD, SATB1, UBAC1, DYNLRB1, GNB5, MXRA5,
PHKA2, AP1G1, DCAF11, CSPP1, SETD2, CPE, ZNF254, RSRP1, EXT2, ZNF10, MTO1, SIAH2, HSF2, RACGAP1, ESR1, IFIH1
